Organism: Rattus norvegicus
Source: Enrichr library TG GATES 2020
Set type: genes differentially expressed in rat or human cells and tissues after a compound
Resource: https://toxico.nibiohn.go.jp/english/

Genes (304):
Abcb1a, Abcg5, Abcg8, Ablim3, Acaca, Acer3, Acot2, Acot4, Acot9, Acp3, Acsl5, Actr2-ps1, Acyp2, Adamts5, Adgre5, Adh4, Adh7, Agpat3, Agxt, Ajuba, Akr1c3l1, Akr7a3, Alas1, Aldh1a1, Aldh1a7,
Aldh1b1, Anxa2, Anxa5, Anxa7, Aox1, Aplnr, Apoc4, App, Aqp9, Por, Arhgef28, Arpp19, Asb5, Atp2b2, Atp8b4, B4galnt1, B4galt5, Bdh1, Ca2, Ca3, Ca5a, Camk2n1, Capn1, Caprin1, Card10,
Cc2d1b, Ccn2, Ccr3, Cct6a, Cct8, Cdc42ep1, Cdc42se1, Cela1, Chic1, Chka, Cidea, Cited4, Cldn10, Cldn3, Clec2d2l2, Cobl, Comtd1, Cpa3, Cpt2, Cryab, Crybg2, Cryl1, Csrp1, Csrp2, Ctdspl,
Ctps1, Ctr9, Cttn, Cxcl14, Cyp2a1, Cyp2a2, Cyp2j4, Cyp3a23-3a1, Cyp3a9, Cyp4a8, Cyp8b1, Cystm1, Dab1, Dact2, Dhdds, Eci1, Efna1, Lbp, Enpp5, Entpd4, Epcam, Ephx1, Ets2, Exosc3, Extl1,
Fabp2, Fbxo30, Fbxo46, Fgf21, Fgfr3, Fgr, Fkbp8, Fmo1, Foxf1, Frk, Gaa, Galk1, Gars1, Gas6, Gbp7, Gdf15, Gfra3, Gjb2, Gldc, Glrx, Gls2, Glyatl2, GM13377, GM14744, Gnai3,
Gng12, Gnmt, Gpam, Gpr141, Gpr150, Grtp1, Gsap, Gsta3, Gstm7, Gstp3, Gucy1b2, Gulo, Hacl1, Hnrnpa2b1, Hspb8, Ifitm3, Ift25, Igf2bp3, Il1rap, Il33, Inhbc, Inhbe, Inmt, Irak1, Isyna1,
Ivd, Kdm5c, Kiaa0040, Kifc3, Klf6, Klhl24, Kmo, Krt87, Lgals2, Lifr, Limk2, Lin7a, LOC102550246, LOC102554026, LOC134484068, Lox, Lpl, Lrp3, Manba, Map4k2, Mbnl3, Mcpt1, Mdm2, Me1, Mecr,
Mgmt, Mgp, Mgst2, Mknk2, Mmd2, Mme, Mphosph8, Mreg, Mthfr, Mvd, Nap1l1, Necab3, Nfe2l2, Nrdc, Nrep, Nrg1, Nt5e, Nup205, Ogdh, Orm1, Osbpl3, Ostn, Otub2, Pabpc4, Papss2,
Paqr7, Paqr9, Pdcl3, Pde4b, Pfkfb1, Pgpep1, Pla2g15, Pla2g6, Pmepa1, Polr3g, Prep, Pter, Ptgfrn, Ptprs, R3hdm2, Rad17, Raph1, Rasgef1b, Rbbp8, Rbp7, Rcan2, Rchy1, Reep6, Reps2, Rimkla,
Rmdn2, Rpl23a, Rrs1, Rt1-ec2, Rtn4, Scrn1, Sdc1, Secisbp2l, Serpina6, Sesn2, Slc13a2, Slc13a4, Slc16a10, Slc22a30, Slc22a8, Slc25a25, Slc25a48, Slc26a1, Slc29a1, Slc39a4, Ca1, Slc5a1, Slc6a6, Slc6a9, Slc9a2,
Slco1a4, Slco1a6, Slco2a1, Smim1, Smoc1, Socs2, Sorbs3, Spg7, Spink1, Sptan1, Srd5a1, Sri, St6gal1, St8sia1, Stac3, Stau2, Sult1b1, Sult1e1, Sult2a2, Sult2a6, Tcn2, TCPM1, Tent5c, Tlcd1, Tmbim7,
Tmem184c, Tmem252, Tmem41a, Tmem50b, Tmem98, Tnfrsf12a, Tnfsf13, Tom1l2, Tpd52l1, Trak2, Trip6, Tsc22d1, Tsx, Ugdh, Uggt1, Ugt2a1, Ugt2b1, Vxn, Xk, Xpo4, Yars1, Zdhhc2, Zfas1, Zfp36l2, Zkscan1,
Zranb3, Zscan26, Zwint, Zyg11b

Gene list: 28d MTS
